# bezafibrate-2630

Organism: Homo sapiens
Source: Harmonizome dataset CMAP Signatures of Differentially Expressed Genes for Small Molecules
Set type: small molecule perturbation
Association: gene-small molecule associations by differential expression of gene following small molecule perturbation
Measurement: gene expression by microarray

Increased expression (99):
- ABCC3 (ATP binding cassette subfamily C member 3)
- ABCF2 (ATP binding cassette subfamily F member 2)
- ACKR5 (atypical chemokine receptor 5)
- ADAM5 (ADAM metallopeptidase domain 5 (pseudogene))
- ADAMTS7 (ADAM metallopeptidase with thrombospondin type 1 motif 7)
- ADAP2 (ArfGAP with dual PH domains 2)
- ALDH4A1 (aldehyde dehydrogenase 4 family member A1)
- AP5Z1 (adaptor related protein complex 5 subunit zeta 1)
- APAF1 (apoptotic peptidase activating factor 1)
- ARHGDIA (Rho GDP dissociation inhibitor alpha)
- BCL2L10 (BCL2 like 10)
- BUB1 (BUB1 mitotic checkpoint serine/threonine kinase)
- C3 (complement C3)
- CA4 (carbonic anhydrase 4)
- CAMK2B (calcium/calmodulin dependent protein kinase II beta)
- CARD14 (caspase recruitment domain family member 14)
- CAVIN2 (caveolae associated protein 2)
- CCDC57 (coiled-coil domain containing 57)
- CEACAM5 (CEA cell adhesion molecule 5)
- CHN2 (chimerin 2)
- CNPPD1 (cyclin Pas1/PHO80 domain containing 1)
- CORO7 (coronin 7)
- CPNE7 (copine 7)
- CRYBG2 (crystallin beta-gamma domain containing 2)
- CYLC1 (cylicin 1)
- CYP4F12 (cytochrome P450 family 4 subfamily F member 12)
- DAPK2 (death associated protein kinase 2)
- DLX2 (distal-less homeobox 2)
- DOK1 (docking protein 1)
- DTNA (dystrobrevin alpha)
- FBXW7 (F-box and WD repeat domain containing 7)
- FGFR1 (fibroblast growth factor receptor 1)
- FKBP1B (FKBP prolyl isomerase 1B)
- FKBP8 (FKBP prolyl isomerase 8)
- GIPR (gastric inhibitory polypeptide receptor)
- GLG1 (golgi glycoprotein 1)
- GLYR1 (glyoxylate reductase 1 homolog)
- GYG2 (glycogenin 2)
- H2BC15 (H2B clustered histone 15)
- HAMP (hepcidin antimicrobial peptide)
- HYAL1 (hyaluronidase 1)
- IKBKB (inhibitor of nuclear factor kappa B kinase subunit beta)
- IL27RA (interleukin 27 receptor subunit alpha)
- INTS1 (integrator complex subunit 1)
- KCNAB2 (potassium voltage-gated channel subfamily A regulatory beta subunit 2)
- KIR2DS1 (killer cell immunoglobulin like receptor, two Ig domains and short cytoplasmic tail 1)
- KIR3DL1 (killer cell immunoglobulin like receptor, three Ig domains and long cytoplasmic tail 1)
- KLF9 (KLF transcription factor 9)
- KLRG1 (killer cell lectin like receptor G1)
- LRIG1 (leucine rich repeats and immunoglobulin like domains 1)
- MAGEA3 (MAGE family member A3)
- MEAK7 (MTOR associated protein MEAK7)
- MINK1 (misshapen like kinase 1)
- MPL (MPL proto-oncogene, thrombopoietin receptor)
- MUC6 (mucin 6, oligomeric mucus/gel-forming (gene/pseudogene))
- MUC8 (mucin 8)
- NPR2 (natriuretic peptide receptor 2)
- NR6A1 (nuclear receptor subfamily 6 group A member 1)
- NT5M (5',3'-nucleotidase, mitochondrial)
- OTUB2 (OTU deubiquitinase, ubiquitin aldehyde binding 2)
- PARVA (parvin alpha)
- PLA2G4C (phospholipase A2 group IVC)
- PLAAT4 (phospholipase A and acyltransferase 4)
- PLAC4 (placenta associated 4)
- PLAT (plasminogen activator, tissue type)
- PLD3 (phospholipase D family member 3)
- PRAMEF11 (PRAME family member 11)
- PRPH2 (peripherin 2)
- PSORS1C2 (psoriasis susceptibility 1 candidate 2)
- PTPRU (protein tyrosine phosphatase receptor type U)
- RARA (retinoic acid receptor alpha)
- SAFB (scaffold attachment factor B)
- SCAI (suppressor of cancer cell invasion)
- SCARB1 (scavenger receptor class B member 1)
- SDC2 (syndecan 2)
- SFTPB (surfactant protein B)
- SH3BP2 (SH3 domain binding protein 2)
- SLC1A7 (solute carrier family 1 member 7)
- SLC30A3 (solute carrier family 30 member 3)
- SLC35D1 (solute carrier family 35 member D1)
- SND1-IT1 (SND1 intronic transcript 1)
- SPOCK3 (SPARC (osteonectin), cwcv and kazal like domains proteoglycan 3)
- STARD8 (StAR related lipid transfer domain containing 8)
- SULT1B1 (sulfotransferase family 1B member 1)
- TCN1 (transcobalamin 1)
- TFAP4 (transcription factor AP-4)
- TMEM176A (transmembrane protein 176A)
- TMEM53 (transmembrane protein 53)
- TNFRSF25 (TNF receptor superfamily member 25)
- TRIM36 (tripartite motif containing 36)
- VASH2 (vasohibin 2)
- VCX2 (variable charge X-linked 2)
- VPS37A (VPS37A subunit of ESCRT-I)
- WNT6 (Wnt family member 6)
- WSB1 (WD repeat and SOCS box containing 1)
- ZNF204P (zinc finger protein 204, pseudogene)
- ZNF696 (zinc finger protein 696)
- ZNF76 (zinc finger protein 76)
- ZYX (zyxin)

Decreased expression (99):
AHR, ANKRD28, BATF, BIRC7, BMP4, C5AR2, CABYR, CALCOCO1, CDK3, CDK5RAP2, CEBPA, CERT1, CGA, CHKB, CNNM1, COX6A2, CRELD1, CRYBG1, CWC25, DHX35, DYNC2LI1, DZANK1, EFNA3, EIF5A2, EMSY,
ERN2, ERO1A, F3, FAAP24, FBXL15, FKBP5, GCA, GLS2, GMEB1, GRAMD2B, GTF2I, H2AC14, H2BC11, HIVEP1, HOXC10, IL4R, IREB2, JRKL, KATNBL1, KLF11, KLF3, KRI1, LARP6, LCP1, LHX1,
LIAS, LINC00339, LNPEP, LSM14B, METTL2B, NDE1, NIPAL2, NKX3-2, NUP42, OGFRL1, OR7E47P, PADI1, PDK1, PGPEP1, PLCB3, PLEKHB1, PLEKHO2, PNPLA6, POLH, POLL, PRICKLE3, PRKX, PRMT7, PRSS22, RAB3IL1,
RASA2, RECQL4, RFNG, RNF141, RPGR, SHPK, SLC16A6, SLC20A2, SLC8B1, SLC9A2, STAG3, STX5, THRAP3, TICAM1, TM7SF3, TMC7, TMEM183A, TNKS2, TUT1, TXLNG, ULK1, WDR4, ZDHHC14, ZFP30
